Organism: Homo sapiens
Source: Harmonizome dataset LINCS L1000 CMAP CRISPR Knockout Consensus Signatures
Set type: gene perturbation
Association: gene-gene associations by differential expression of gene A following perturbation of gene B
Measurement: gene expression by L1000 assay

Increased expression (249):
CXCL10, IFI27, IFI44L, RNASE1, ADIRF, CXCL11, GNAI1, ALDH1A1, AKR1C3, ENPP4, PCK1, IFI44, HERC6, ANXA1, TRIM22, IFIH1, MX1, CAV1, CLDND1, SIK1, PDGFC, RELB, IFI6, ATF3, CXCL13,
RALB, TSPAN7, ISG15, UXT, PAPSS1, IFIT1, CAV2, H1-2, SLC30A1, SNX13, JCHAIN, RSAD2, H2BC12, SSX1, OAS2, F2RL1, CCL20, SH3BGRL, CNN3, CD163, TNFSF10, DOCK9, RIN2, COL4A5, PTP4A1,
DDX60, BIRC3, CYP1B1, IDO1, DAAM2, PPP3CA, HSPA6, ZNF395, H2BC5, ABCG1, CHN1, FKBP11, CXCL9, OPTN, CFB, AKR1B10, H2AC6, CSF2RB, SAT1, GALC, KRT6A, OGT, NT5E, EVI2A, EFNA1,
UBE2L6, FIS1, PEG10, CA12, APOD, SERPINB2, EGR1, ALOX5, TUBB2A, DAPK1, GZMA, TACSTD2, TDO2, TRIP12, PLPP1, PLAAT4, CPA3, AMIGO2, RBX1, AKAP9, CD55, JAG1, ATP6V1C1, NUPR1, ARL4A,
SAR1B, MIR22HG, GCLC, STAT1, DNAJB9, DYNLT1, C1QB, KAT2B, SGMS1, PLA1A, FOLR2, RGCC, ITGA6, DEPP1, AREG, TIPARP, MMD, SHTN1, SPAG9, ERAP1, TM4SF4, BTN3A3, KRT14, CKS2, PSEN1,
UGT8, DNMBP, MS4A4A, MGST3, CHMP5, SLC16A1, DYNC1I2, ANKRD12, TPST2, ELOVL5, OAS1, GNG11, NAT1, DOCK4, REXO2, BTG3, SERPINB9, VSIG4, PFN2, ASNS, RAPGEF5, PSMF1, DUSP10, PSMB9, COMMD3,
DEFB1, OAS3, AKR1C1, ARHGAP29, UPF2, DAD1, PLAAT3, MT1G, GALNT3, OGA, LIMS1, SCPEP1, TTC17, SLC31A2, GLUD1, CCN2, CFTR, CMAHP, EFHD1, S100A4, NAV3, TMBIM1, PRG2, MET, PSMD10,
KCNJ2, MYOF, MTX2, STAB1, TMEM106B, LGALS8, APOBEC3G, CREB3L2, FCGR2B, PERP, ANXA4, MYO1B, HSPA1A, HSPB1, UAP1, AGTR1, TCF12, TGIF1, IL18, TSC22D1, HSPA2, FN1, HBEGF, SH3BP4, RPS5,
PRRG1, ETNK1, REEP5, BANK1, GPRC5A, CLEC2B, ABI1, LAMC2, EMC2, ELMO1, TPD52, RTP4, UFC1, ARPP19, KIFAP3, PRDX4, BAZ2B, FUCA1, NR4A1, MX2, ERBIN, RAB40B, ADM, S100A2, SEL1L,
SOD2, MLLT11, HSPA4L, GSAP, CASP7, HPSE, LUC7L3, SOX9, DDIT3, UBR2, GADD45A, SAMD9, SAP30, DSG2, CSGALNACT1, DRC9, PTK2, EPCAM, PRAME, SLC7A7, IGF2BP3, SAMSN1, CD69, DSP

Decreased expression (250):
TFF1, EEF1A2, FABP7, PCSK1N, AURKB, POLR2I, NR2F1, RTN2, COG7, FHL1, BEX1, MYBL2, ADO, SEZ6L2, PAFAH1B3, ANXA6, ALDOA, EIF5A, NT5DC2, CXCL12, GSTT1, IFRD2, TWF2, HS2ST1, TMEM158,
CHGB, CEACAM5, ASCL1, PRMT1, MEN1, IRX5, RFC2, PEG3, LMNB1, CLEC11A, LAMP5, PDLIM3, U2AF1, GAL, DHRS2, TPM4, ELP5, FPGS, ETFB, CLTB, ATP5F1D, TLE2, PCP4, ZNF91, PRDX2,
PLIN3, REEP1, BIRC5, CDH2, RET, SOX2, FLNA, CEBPA, CGA, SPARC, GAS1, H1-10, SORBS3, KRT7, EPRS1, FBLN5, FKBP10, CARHSP1, CRK, PRR7, LMNB2, PTN, NES, NEFH, PDLIM2,
ZIC1, ATP8B1, GTSE1, RNASEH2A, EIF4EBP1, CBS, DNTT, UBE2S, ADAT1, COL6A1, MBOAT7, DDR2, FMO2, LOXL1, CPVL, TEAD4, DACH1, ASF1B, SCNN1B, SMARCD2, DHFR, GUSBP3, LIG1, USP7, TIMP4,
TFPT, PUF60, CEMIP, ADGRE5, ARID4A, GLDC, OLFM1, CLPP, ALDH1A2, CALCA, TRIP13, GRAMD1B, PHB2, HIP1, CD320, TLE5, MAPT, RUVBL1, CAMK2B, PIH1D1, CREB3L1, ISYNA1, LRP4, PKM, AP2M1,
MKNK2, KDELR1, SHOX2, ACAT2, CCNF, RPL36, SRPX, CNN2, DLK1, DHCR24, SLC47A1, CSPG5, DHCR7, MAP2K2, STUB1, LPCAT1, COX5A, COPS7A, ZNF160, PAK4, NEFM, AKAP12, SRC, NELL2, FOXM1,
TCTA, ESR1, DES, CRABP1, TYRP1, PITPNC1, EIF3K, SCAND1, OXTR, GYS1, KHDRBS3, THBS2, NUCB1, UBE2G2, CD200, SNAP25, TUBB2B, PDIA3, AMDHD2, MTA1, APEH, OGFOD1, PTGIS, LDLR, HMGCS1,
GNAS, AGBL5, NLGN4X, GPD1L, SLC5A6, ZYX, PRPF31, CIRBP, GREB1, CACNA2D2, PRKCSH, METRN, ADGRL1, NSG1, SLC25A11, CNR1, PF4, CSK, FBP1, SRPX2, STAT3, LGALS1, FBL, ETV5, KCNJ16,
C7, LAPTM5, TSEN34, FASN, STMN2, PROM1, PDLIM7, CHAF1A, GINS4, PSCA, POLR2E, MMP3, CDC20, EIF2S3, PPP4C, OBSL1, STAT5B, RBM38, PGLS, ECHDC2, KIF20A, SPRY2, BAX, ERP29, LTF,
PACSIN3, ABHD11, SORD, MMP15, CHST2, JUND, DPYSL3, CIZ1, CYBA, HIRIP3, LSM4, LONP1, PITX1, ISOC2, TRMT2B, GSTM2, INSR, KLHDC8A, POLD1, EPS8L1, KIF1A, KIF15, TPBG, PRR11, NR2F2

Gene set: CD79A
CD79a molecule, immunoglobulin-associated alpha. The B lymphocyte antigen receptor is a multimeric complex that includes the antigen-specific component, surface immunoglobulin (Ig). Surface Ig non-covalently associates with two other proteins, Ig-alpha and Ig-beta, which are necessary for expression and function of the B-cell antigen receptor. This gene encodes the Ig-alpha protein of the B-cell antigen component. Alternatively spliced transcript variants encoding different isoforms have been described. [provided by RefSeq, Jul 2008] (NCBI Entrez Gene Database, 973)
Link: https://ncbi.nlm.nih.gov/gene/973
